# CRCGN011_HEPG2_24H:J17

Organism: Homo sapiens
Source: Harmonizome dataset Carcinogenome Chemical Perturbation Carcinogenicity Signatures
Set type: small molecule perturbation
Association: gene-small molecule perturbation associations by differential expression of gene following small molecule perturbation
Measurement: gene expression by L1000 assay

DMSO perturbation at 24 h in HEPG2 (Carcinogenome)

Increased expression (21):
- CYCS (cytochrome c, somatic)
- UBQLN2 (ubiquilin 2)
- RRAGA (Ras related GTP binding A)
- GARRE1 (granule associated Rac and RHOG effector 1)
- CGRRF1 (cell growth regulator with ring finger domain 1)
- DYNLT3 (dynein light chain Tctex-type 3)
- MICALL1 (MICAL like 1)
- NFATC4 (nuclear factor of activated T cells 4)
- POLR2K (RNA polymerase II, I and III subunit K)
- GOLT1B (golgi transport 1B)
- ILK (integrin linked kinase)
- ZBTB5 (zinc finger and BTB domain containing 5)
- SNX17 (sorting nexin 17)
- TLR4 (toll like receptor 4)
- PGK1 (phosphoglycerate kinase 1)
- TREM1 (triggering receptor expressed on myeloid cells 1)
- YRDC (yrdC N6-threonylcarbamoyltransferase domain containing)
- RAI1 (retinoic acid induced 1)
- SRSF9 (serine and arginine rich splicing factor 9)
- FKBP14 (FKBP prolyl isomerase 14)
- DCTPP1 (dCTP pyrophosphatase 1)

Decreased expression (18):
CDC20, MRPS2, GDF15, GTPBP8, POLR2I, TLCD3A, GNAS, HMGCS1, DHRS7, ATP6V1D, WDR7, MAPK13, CAPN1, HEATR1, NDUFB4, GALP, LSM5, AKAP8
